# MRI1

Organism: Homo sapiens
Source: Harmonizome dataset CM4AI KOLF21J CRISPRi Gene Perturbation Atlas
Set type: gene perturbation
Association: gene-gene perturbation associations by differential expression of gene A following perturbation of gene B
Measurement: gene expression by RNA-seq

methylthioribose-1-phosphate isomerase 1.  (NCBI Entrez Gene Database, 84245)

Increased expression (245):
MTNR1B, CRB1, PCDHB8, MYBPC1, SIRPB1, ADTRP, CSH2, PAX6, XCL1, FNDC7, GYPB, FABP1, NPPB, MS4A4A, PCDHA7, LOC390937, P2RY4, NRN1, NDRG1, GJA9, SLC6A9, SLC6A4, AKR7L, MS4A4E, GPR26,
LIM2, TCAF2, OIT3, KRTAP12-4, OR5A1, PRG2, NKPD1, ANGPTL6, ADAM29, XCR1, SGSH, SPNS3, MRC1, ATOH8, TMCO5A, SERF1B, ADAMTSL5, ADAMTSL2, DRP2, LCN12, KCNE4, CRH, TREML1, NAA11, CRYGB,
TEX36, PNMA6F, GASK1B, GUCY1A1, CFAP65, IRAG2, DEFB108B, GIPC3, TNFRSF11B, PROP1, APOBEC3A, FOXC2, CCDC198, GK3, TBXT, LOC124903233, CFAP97D2, INSYN1, H3C13, GNG5B, TRIM75, LY6L, CLEC20A, CBLL2, CABCOCO1,
TSPAN1, SELL, HTR3B, AWAT1, DMBX1, TACSTD2, GOLGA7B, LRIT3, FCGR2B, OLAH, ITK, LOC107986768, LGALS7B, SLC45A2, PRR18, INSRR, KL, UBE2E3, LRRN4CL, GDF6, HAL, STARD6, C9, TSPO2, TACR2,
PIWIL1, PTPRH, SLC25A52, KLF2, KLF6, ADAM7, CLEC4D, IL36R, ODF1, MUC17, VWA3B, TEKT2, TEX19, BPI, CYP1A1, DACT3, NPPA, FNDC9, DNAH10, OPRK1, C18orf63, GP2, GPR12, CYP2A6, COX6A2,
HELT, P2RX2, CDRT15L2, KCNA1, WNT10A, CCNA1, LMX1A, LRRC24, MZB1, GSDMC, RAD9B, PHACTR3, NLRP14, NXF2B, PSG3, CFAP47, OR5B2, HLA-DQA2, ANTXRL, CHIT1, ITGB7, ITGB2, TPPP3, B4GALNT1, RYK,
CERKL, AMER3, NGB, MAGEB17, DEFB114, KRT17, TMEM156, CEACAM16, CHRFAM7A, CYBB, GNG7, DDX4, PRR15L, TEX38, POTEI, POU3F2, MORC1, TMPRSS15, HSPB7, WDFY4, RHAG, EIF3CL, RTBDN, SERPIND1, VWA3A,
PRR19, C5AR1, TNFSF13B, TMEM45B, IP6K3, TRADD, PCDHB12, HPCAL1, QPCTL, RAD18, ANO8, CYB5A, ZNF473, KAT8, EPHB4, KIF1A, RINL, IRF4, SPTLC2, GFOD2, ITGAL, CTF1, PPP2CA, ABCA8, PRH2,
ANGPTL7, LASP1, MRPS21, HACD2, ATP8A2, KMT2A, PELI2, ANKEF1, EIF2AK4, IFT52, GPR75-ASB3, CHD9NB, MORC4, NFATC2, EXOSC8, ZNF593, PRIM1, EYA1, OTX2, DRG2, PSMD6, AMT, GDAP2, KRIT1, C3orf49,
CBX5, HIPK3, TBL2, KLHL25, FBXL15, FAM111A, ACCS, TCTA, KANK3, CACNA2D1, LRTM1, KXD1, MYO19, NCAN, RHOBTB2, ZSWIM1, COLEC12, AP3D1, ZNF841, SEMA3A

Decreased expression (96):
FITM2, TMEM126B, TMEM126A, PIRT, KRTAP5-11, SNURF, OR2A5, ME1, TSLP, PKP3, RASL11A, RNF112, RGN, XIRP2, FLACC1, SPACDR, MMAA, RNF222, PRDM16, RSPH1, CD8A, GGN, HCRT, STK31, SLC26A1,
GPR52, FAM240C, LOC124906010, MDFIC2, RAMACL, DNAAF8, LOC114841035, DDTL, COX7A1, TBX20, DNAAF19, AMER2, ITGB3, RPA4, CLPP, KLF4, EFCC1, SERPINB8, PHOX2A, PCDHA11, ADPRH, OSBPL9, HSD17B7, EXOC5, F12,
ZNF225, HNMT, TEDC1, SPAG4, ITPRID1, MAST2, GEMIN7, ATOSB, TCF4, RALGAPA2, IPO13, ALS2, SMIM10, TET3, SYPL1, ZBTB4, SMAD2, WDR72, ANAPC2, SMAD4, FAM163B, QRSL1, POLR2I, ERO1A, PAK4,
RABL6, CNGB3, AQP3, KLHL34, PLA2G10, H1-2, FXYD3, RBM19, OR4D1, MUL1, CDCA2, DIAPH3, TAC3, SLC16A13, GCNT7, STAB2, AGBL2, CTDSPL, SLC19A3, HARS2, G6PD
